Organism: Rattus norvegicus
Source: Enrichr library DrugMatrix
Set type: genes differentially expressed in rat or human cells and tissues after a compound
Resource: https://ntp.niehs.nih.gov/drugmatrix/

Up-regulated or higher (272):
Abcb10, Abcc1, Abcc4, Abi1, Acaa2, Acp2, Acss2, Add3, Adipor2, Adora3, Auh, Ahdc1, Akr7a3, Alas2, Alcam, Aldh6a1, Ammecr1l, Anp32a, Arhgef12, Atp1b1, Atp2b1, Atp5f1c, Atp6ap2, Atp6v0b, Atp6v1a,
Atrx, Bach1, Banf1, Bcr, Bmpr1a, Bmpr2, Ca2, Camk2g, Camk2n1, Casr, Cavin1, Ccdc86, Ccnt2, Cd47, Cdc42, Cdc50a, Cdk19, Cdkn1c, Chd7, Chdh, Chst2, Cideb, Cipc, Cisd1, Cisd2,
Cldnd1, Clp1, Cnot7, Copz1, Cpd, Cpne3, Creg1, Csde1, Ctsl, Cul3, Cxxc5, Cyb5a, Dcn, Ddc, Ddx24, Ddx6, Desi2, Dgkg, Dnajc3, Dnttip2, Dpp7, Dus1l, Dyrk2, Ednrb, Eef1b2,
Egln1, Eif3a, Enpep, Eps8, Erg, Erlec1, Espn, Etfb, Fam120a, Fbl, Fkbp5, Fst, Fth1, Fyttd1, Gal, Galm, Galnt2, Gda, Glod5, Glul, Glyatl2, Gpatch8, Gpr21, Gsta2, Gstt3,
Hddc2, Hip1, Hmga2, Hrg, Hspa5, Hspa8, Id4, Igfbp5, Ikzf5, Immt, Inhbe, Ints13, Ipmk, Irf2bpl, Itm2c, Jade1, Jmjd1c, Kdm5b, Klf4, Klf6, Klf9, Lamp2, Lamtor2, Laptm4b, Lhpp,
Lman1, LOC103690178, LOC690109, Loxl2, Lrp6, Magt1, Map3k12, Mecom, Med1, Med19, Mef2a, Mgp, Mmp2, Mpp1, Mrpl18, Mrpl28, Mrpl43, Mrpl45, Mrps7, Msi2, Msl2, Mtdh, Mterf4, Mtmr9, Mxd4,
Nap1l1, Nat8f3, Naxe, Ndfip1, Ndufb11, Ndufb7, Nf1, Nfib, Nlgn2, Nsa2, Nup214, Osgin1, Oxr1, Pacc1, Pah, Paics, Palm2akap2, Pals1, Papola, Pdlim5, Pdpk1, Pecr, Pfdn2, Pgcka1, Plpp3,
Popdc2, Ppp1r1a, Ppp2cb, Ppp3ca, Prelid1, Prlr, Prph, Psma4, Psma6, Psmd4, Ptcd3, Pts, Puf60, Pum1, Pxmp4, Qki, Rab11b, Rab6a, Rab8b, Rabl6, Rai14, Rbm25l1, Rbms3, Rbsn, Rcor1,
Rnf166, Rnls, Rpl21, Rpl23, Rpl6, Rpp14, Rpp25l, Rps17, Rps20, Rps8, Rtl8a, Rwdd4, Scn4a, Secisbp2l, Sertad2, Slc25a30, Slc25a4, Slc4a4, Spop, Spp1, Spp2, Srrm2, Stat3, Stt3b, Dst,
Syt17, Tacr1, Tcf4, Tdrd3, Tgoln2, Thada, Tmcc2, Tmed7, Tmed9, Tmem183a, Tmem252, Tnfsf12, Tns1, Tob2, Top1, Tor1aip1, Trappc5, Tsc22d2, Tsc22d4, Tsen34, Tsn, Txndc12, Txnip, Ube2b, Ube2g1,
Ube2r2, Ubl3, Umod, Uqcrh, Use1, Usp2, Usp7, Utp3, Uty, Vps51, Wbp1l, Wdfy1, Wdr12, Wdr37, Wsb2, Ybx1, Ybx3, Zbtb7a, Zdhhc20, Zfp354a, Zfp36l1, Zfp462

Down-regulated or lower (328):
Msmo1, Slc22a2, Cotl1, Ltbp4, Grhpr, Cope, Tst, Fxyd2, Atp5mc2, Tmem14c, Anpep, Dhtkd1, Rps6, Msrb1, Epcam, Nnt, H1f0, Fbln5, Pdzk1ip1, Dohh, Tprg1l, St3gal6, Mbd3, Rpl12, Agrn,
Cd74, Smad5, Srsf11, Calb1, Sephs2, Pdk2, Clk4, Tmem256, Cd63, Calm3, Cltc, Sec31a, Stmp1, Nedd4, Smpd1, Pnrc2, Furin, Trim35, Csrp1, Plekhb2, Nid2, Hsbp1, Tmem50a, Gatm, Dnpep,
Odc1, Agxt2, Tsc22d1, Rab3ip, Arf5, Rheb, Comt, Rab29, Sostdc1, Rbm39, Guk1, Gstp1, Ahcy, Fads1, Sptbn1, Slc37a4, Sft2d1, Micos10, Lamp1, Ywhah, P4hb, Smim7, Pnp, Cpq, Ethe1,
Cltrn, Tram1, Hcfc1r1, Srsf5, Akr1a1, Kiaa1191, Atp5mc1, Pyroxd2, Cfl1, Mpst, Scoc, Nubp1, Calm2, Tbce, Cox7a2l, Pttg1ip, Hsd11b2, Slc22a12, Psmb7, Vps29, Serf2, Cbs, Gabarap, Ptgr2, Selenop,
Txndc15, Pfdn5, Pgk1, Igsf11, RT1-Da, Pdrg1, Cmpk1, Slc25a10, Btbd1, Lrpap1, Slc22a1, Camk1, Tagln2, Dstn, Rpsa, Stmn1, Sgta, Tarbp2, Mpc1, Gdi2, Acsl4, Pgrmc1, Dek, Ppp2r1b, Bola3,
Atp5pb, Rbp1, Snx2, Ranbp1, Cox5a, G6pc1, Ces1c, Samm50, Pnrc1, Mtmr6, Perp, Slc3a1, Mal2, Slc3a2, Nudt4, Abca2, Nedd8, Ibsp, Ctbp1, Cxcl16, Adi1, Usp5, Dusp11, Slc19a1, Fbp1,
Thnsl2, Ppp1cc, Tardbp, C5h1orf210, Septin4, Taldo1, Snx6, Uqcrc2, Slc22a18, Flna, Dcxr, Dram2, Aspg, Psph, Fmo1, Dio1, Plpp2, Tmem223, Rufy3, Unc5a, Maf1, Dph3, Rpl10, Apcs, Pabir1,
Tagln, Dhrs1, Cycs, Tln1, Acat1, Selenbp1, Trim28, Rarres2, Rab11a, Tpcn1, Tmbim6, Pccb, Dao, Coa5, LOC685548, Marchf6, Ldhb, Gsta3, Papss1, Ctdsp1, Tubb5, Hexa, Acadm, Kcna2, Sult1c2a,
Eif4a1, Ezr, Npc2, Cela1, Crtap, Ap2m1, Tgm2, Copb2, Arf4, Pllp, Gucy1b2, Nrep, Cops9, Ndrg1, Glmp, Atp5mc3, Idh3g, Rap1gap, Sesn1, Mrps23, Hoga1, Rps15, Dhrs11, Hao2, Sod1,
Entpd4, Nme2, Gclc, Copa, Vps25, Nipsnap1, Pgam1, Prdx2, Bkgd, Rpl29, Acy1, Bri3, Anxa1, Tpm4, Slc6a8, Rpl39, Grn, Nherf1, Acsm2, Cyp4a8, Psme1, Atp5f1d, Bsg, Slc27a2, Galnt11,
Ldhal1, Araf, Tuba1b, Slc16a1, Acox1, Sert1, Col4a1, Gpx3, Rhoc, Slc25a3, Grpel1, Haao, Abhd14b, Eci3, Ldha, Mdh2, Iah1, Hacl1, Lamtor1, Abhd17c, Rack1, Ttc1, Khk, Kgd4, Sparc,
Tff3, Nr2f6, Tbca, Tmlhe, Hspe1, Hpn, Snx3, Eif4g2, LOC100910973, Hadh, Mrps25, Selenof, Prdx1, Btf3, Eps8l2, RGD1564906, C18h18orf32, Anxa5, Apoo, Ssna1, Ndufb10, Kdelr1, Lrp2, Sdhb, Nisch,
Lactb2, Pfdn1, Col18a1, S100a1, Myh9, Mrpl17, Cryab, Dusp7, Bmal1, Mrpl53, Plac8, Atp5po, Etnk1, Erp29, Sdcbp, Apoe, Calml4, Gnb1, Cox7b, Cnpy3, Inmt, Crym, Ndufb5, Mrps33, Txn1,
Egf, Defb1, Ninj1

Gene set: Phenacetin-619 mg/kg in Corn Oil-Rat-Kidney-1d
